Ribociclib_NCI-H460
Homo sapiens, Harmonizome dataset Tahoe Therapeutics Tahoe 100M Perturbation Atlas

Ribociclib perturbation in NCI-H460 cell line (Tahoe Therapeutics)

Set type: drug perturbation
Association: gene-drug perturbation associations by differential expression of gene following drug perturbation
Measurement: gene expression by RNA-seq

Increased expression (100):
PDE4D EFNA5 CDH11 ASPH PSD3 PDE10A COL5A2 NRCAM TXNRD1 GRAMD1B NEK7 COL4A5 GDA EPB41L3 TRIO NAMPT SEMA3A MYOF PTPN12 COL8A1 DST MFF NALF1 SPOCK1 ADAMTS6
SMYD3 COL4A6 HNRNPA2B1 PTGR1 LIMCH1 CTSC SLC7A11 FNDC3B AGFG1 ENAH DCBLD2 RTN4 SLC39A8 CD109 TNPO1 PDLIM5 PALLD DOCK4 PCBP3 PTEN OGA PBX1 RPL3 ANKRD28 ABCC2
GPAT3 RBM39 NPAS2 HNRNPU LUC7L3 PLCB1 CSGALNACT1 BRWD3 SAMD4A TOP2A IMMP2L ARHGAP29 ASPM AP1S3 RTN1 RBMS3 CENPF PRKD3 MAML3 XPO1 CDC42BPA FLNB DPYD ANK3 HSP90AA1
SLC7A2 BIRC6 GPRIN3 ZNF292 ATXN1 ESYT2 NF1 AVL9 NHSL1 SLF1 PYGL GNGT1 TGFBI PNISR MKI67 METTL15 USP34 NUCKS1 MGAT5 WDFY2 HIF1A TNFRSF19 BCAR3 CRIM1 SPTBN1

Decreased expression (100):
GAPDH, CD55, HSP90B1, HSPA5, VIM, TPT1, TMSB10, FTL, FN1, RPLP1, RPS6, ABL2, RPS8, RPL12, B2M, RPL31, RPLP0, RACK1, FTH1, EIF1, EEF2, SCD, RPS19, P4HB, RPS23,
STC1, RPL35A, RPS12, ENO1, RPS24, RPL19, BZW1, SQSTM1, HLA-B, RPS14, UBC, RPL37A, RPS27, RPL7A, FNDC3A, RPL34, ACTG1, RPL26, RPL36A, ARIH1, NR4A2, RPS3, RPS16, EGR1, RPS2,
PTMA, RPS27A, LOC112694756, SOX4, CALR, INHBA, RPLP2, RABGEF1, HLA-A, S100A10, GFPT1, VCL, RPS25, RPL35, NDRG1, ASTN2, PDIA4, IGFBP3, RPL36, S100A6, CD44, RPL32, TNFAIP3, SMAD2, RPL37,
RPS5, RPL38, ATP1B3, RPS29, SMOC1, WARS1, RAB7A, RPL11, RPS13, RPS17, NR4A1, LOC102724023, RPL23, PDIA3, IL6, CDH13, TM4SF1, RHOB, NR4A3, RPL28, OASL, HERC4, RPS28, RPS11, RPL27A
